# VU-0402604

Organism: Homo sapiens
Source: Enrichr library LINCS L1000 Chem Pert Consensus Sigs
Set type: genes differentially expressed after treatment with a drug or compound
Resource: https://maayanlab.cloud/sigcom-lincs/#/Download

Up-regulated or higher (247):
ABCC4, ADAT1, ADNP, AGR2, AHNAK2, AK4, ALDH5A1, AOC1, AP1M2, ASNS, ATP8B1, BHLHE41, BICC1, BNC2, CALB1, CALCA, CAPG, CARD10, CASP2, CAST, CBS, CCNG1, CD9, CDH1, CDH17,
CEACAM5, CEACAM6, CELSR1, CFB, CFD, CFI, CLDN3, CLIC5, COL14A1, COL1A2, COL4A5, COL5A2, CPA3, CST1, CST7, CSTB, CTBP2, CXCL14, CYBA, CYBB, CYP4B1, DACH1, DDIT4, DEFA5, DIAPH2,
DKK3, DPEP1, DPYSL3, EIF1AY, EIF2S3, EIF5A, ELF3, EPB41L3, EPCAM, EPHB2, ESRP1, ETS2, EVC, EZR, F3, FERMT1, FGFR3, FHOD3, FLNB, FOXF1, FUT8, FZD10, FZD5, G3BP1, GDF15,
GJA1, GLDC, GPRC5A, GPX2, GSDME, GSTT1, GTF2IRD1, HBB, HEPH, HIP1, HOXB6, HOXB7, HPRT1, HS3ST1, HSD11B2, HSPB8, IDO1, IFITM1, IGF1R, IL20RA, ITPR3, JADE2, JCHAIN, KCNJ15, KCTD14,
KDM5D, KLF5, KLF6, KRT19, KRT20, KRT8, L1TD1, LAMA3, LAMA5, LAMP5, LCN2, LDOC1, LGALS4, LRP4, LRRC17, LSM5, LUM, LXN, MAPK13, MAT2A, MATN2, MBOAT7, MBP, MME, MMP12,
MSLN, MTMR11, MUC13, MXRA5, MZT2A, NAV2, NDNF, NDRG1, NEBL, NFE2L3, NPAS2, NPIPB3, NPY1R, NR2F1, NREP, NSMAF, NTS, OGT, OLFM4, OLR1, PAK1, PDE4D, PDGFA, PFKL, PGLS,
PHF10, PITX1, PKP2, PKP3, PLAT, PLN, PNMA1, PODXL, PPM1H, PPP1R9A, PTK6, PTPRN2, RALGDS, RBM3, RBM47, RCN1, REG1A, RHBDF1, RHOBTB3, RHOF, RNASET2, RNF128, RPS4Y1, RRS1, S100A6,
S100P, SCNN1A, SCUBE2, SEL1L3, SEMA3A, SEMA3B, SERINC5, SERPINB1, SERPINB2, SERPINB5, SFTPA2, SINHCAF, SLC16A4, SLC16A6, SLC25A37, SLC44A4, SLC75A1, SLC7A1, SLC7A11, SLITRK5, SMAD3, SORD, SPAG16, SPATS2L, SPINK1,
SPINT1, SPINT2, SPOCK1, SRPX2, STC2, STK24, STUB1, STX3, STXBP2, SUCLG2, SULT1C2, SYNJ2, TACC2, TACSTD2, TBC1D9B, TBL1XR1, TCEA1, TCF21, TFF3, TGFBR3, TGIF1, TLR4, TM4SF1, TMPRSS4, TNNC1,
TNNT1, TOX3, TPBG, TPD52, TRIP6, TSPAN8, TTC39A, VAT1, VDAC1, VIL1, WFDC1, WFDC2, WWC1, XK, XPOT, YWHAZ, ZC3H4, ZHX2, ZKSCAN1, ZMYND8, ZNF652, ZNF665

Down-regulated or lower (244):
ABCA8, ADH1A, ADH1B, AGO3, AHCTF1, ALDH2, ALDH9A1, ANGPT1, ARMCX1, ARMCX6, AZGP1, BAAT, BCHE, BTG3, BTK, C1QA, C6, CASP3, CCL19, CCR7, CD14, CD300A, CD36, CD48, CD83,
CDC20, CDK11A, CDO1, CFAP20, CGRRF1, CHI3L1, CHI3L2, CKS2, CLCA2, CLU, CMC2, CNN3, CRIPT, CRY1, CSRP1, CSRP2, CSTA, CX3CR1, CXCL10, CXCL12, CXCL13, CYP1B1, CYP2C8, CYP2C9, CYP2E1,
CYP3A4, DCTN3, DCX, DDX39A, DHX40, DLC1, DNAJB1, DNAJB9, DOK2, DPM3, DPYD, DRC9, DUSP10, DUSP14, DUSP2, EFHD1, EMC3, EN1, ENPP2, F12, FMO3, FMO5, FOS, FOXG1, FXYD6,
GABARAPL2, GABRP, GAS1, GC, GCH1, GEM, GNAS, GOLGA8H, GPX7, GRHPR, GRWD1, GSTA1, GSTA4, GUCY1A1, HAPLN1, HCFC2, HLF, HSPH1, ID3, IDI1, IER5, IFI44, IFNGR1, IKZF1, IL11RA,
ISCA1, ISG15, ITIH3, JAM2, JMJD6, KLF11, KPNA2, KRT14, KRT5, KRT7, KRT81, LECT2, LRRC59, LTF, LTN1, MAGEA4, MAGEA6, MAOB, MARCO, MCOLN1, MEIS2, MIA, MMP9, MPC1, MS4A6A,
MSMO1, MT1E, MT1G, MT1M, MT3, MTRR, NDFIP1, NDRG2, NDUFB6, NDUFB8, NFKBIB, NOSIP, NR4A1, NR4A2, NR4A3, NSL1, OSER1, PAPSS2, PAQR3, PARP2, PDE4B, PEG10, PEG3, PELI1, PENK,
PHTF2, PIP, PLCB3, PLK2, POLB, PPP1R7, PRPSAP1, PSIP1, PSMD3, PSME4, PTTG1, PXMP2, RAD9A, RBP4, RGS1, RGS2, RGS4, ROPN1B, RPA3, RTN1, RUNDC3B, RUNX3, RXRA, S100A7, S100A8,
S100A9, SAR1B, SC5D, SCAF4, SCGB2A2, SCPEP1, SCRG1, SDHC, SEC24A, SELL, SERPING1, SERTAD2, SFRP1, SGK1, SHB, SIDT2, SLC12A2, SLC1A3, SLC25A14, SLC39A14, SLC5A6, SNRPG, SOCS5, SOX11, SPINK2,
SSR4, ST3GAL5, STOM, SUCO, SUN1, TAF15, TBPL1, TCTA, TDO2, TERF2IP, TEX30, TFPI2, THOC1, TIMM17A, TIMM22, TIMP3, TIPARP, TIPRL, TK1, TLE1, TM2D3, TM4SF4, TMCO1, TMT1A, TNC,
TNFAIP3, TNFRSF10B, TOB1, TOP1, TOR1AIP1, TRAPPC3, TSPAN4, TSPAN7, TTR, TUT7, UAP1, VPS45, VTCN1, XYLT1, YKT6, YRDC, ZBTB5, ZNF281, ZNF331
